Organism: Mus musculus (genes given as human orthologs)
Source: ChEA3 benchmark signatures
Content: genes that go down after a single transcription factor is knocked out, knocked down or overexpressed (GEO study)

Genes (381):
ABHD16B, ABI3, ACE, ACSBG2, ACSL1, ACSL5, ACTL7A, ACTRT1, ACTRT2, ADAM29, ADAT2, ADIG, ADORA3, ADTRP, AGPAT2, AIF1, AKAP1, AKAP3, AKAP4, AKNAD1, ANKRD53, ANTXRL, AQP7, ARHGEF2, ARHGEF6,
ARL9, ARRDC5, ASB12, ASB17, ASB9, ASNS, ATAD1, ATL3, ATP1A4, ATP1B3, ATP8A2, AZIN2, BANF2, BBX, BEST1, BPIFA3, CABS1, CACUL1, CALR3, CAMK4, CAPZA3, CAST, CATSPER1, CATSPER3, CATSPER4,
CBY2, CCDC159, CCDC169, CCDC185, CCDC27, CCDC28A, CCDC33, CCDC54, CCDC6, CCDC63, CCDC91, CCIN, CCSER2, CCT8L1P, CD46, CD55, CDC14A, CDRT4, CDYL, CHD5, CHRNA5, CIMAP1B, CIMIP2A, CLASP1, CLIP1,
CLMN, CLPB, CLXN, CNBD2, CPEB3, CPXCR1, CREB3L4, CREM, CSNK1G2, CSNK2A2IP, CST8, CSTL1, CYLC1, CYP39A1, DAPL1, DCDC2C, DGAT2, DGKH, DNAH3, DNAJB7, DNAJB8, DNAJC5B, DPYSL3, DRAM1, DUSP10,
DUSP21, DYDC2, DYNLL2, DYNLT5, DYRK4, EFCAB12, ELL2, EQTN, F5, FABP12, FAM170B, FAM187B, FAM220A, FAM24A, FAM3B, FAM53C, FBXO24, FBXO39, FBXO44, FHDC1, FHL5, FLNB, FNDC8, FSCB, GALNTL5,
GAPDHS, GARIN1A, GARIN1B, GARIN2, GARIN3, GARIN4, GARIN5A, GARIN5B, GLRX2, GLT6D1, GPAT3, GPD2, GRAMD2A, GRIP1, GSG1, GSTT4, GTSF1L, H1-7, H1-9P, H2AB1, H2AP, HABP4, HDAC11, HEMGN, HERPUD1,
HERPUD2, HK1, HMGB4, HSFY2, HSPA1L, IL31, IMPDH2, INPP1, IQCF1, IQCF3, IQCF5, IRF6, ISG20, ISG20L2, IST1, IZUMO1, IZUMO2, JAG1, JAZF1, JUP, KCNAB3, KCNU1, KIF21B, KIF2B, KIF2C,
KLF17, KNSTRN, LATS2, LELP1, LEMD1, LMNB2, LMNTD1, LPIN1, LRRC18, LRRC52, LRRC57, LRRC69, LRRC74A, LRRC8B, LRRD1, LY6G6C, LYPLA1, LYZL4, LYZL6, M1AP, MAP2, MAPRE3, MBD3L1, MCU, MEX3D,
MGST2, MICAL2, MORN3, MROH5, MROH7, NDST4, NEMP2, NIPSNAP3A, NOXRED1, NQO2, NR1I4, NSUN4, NT5C1B, OAZ3, OSBP2, OSGIN1, OTUB2, P2RX3, PAPPA, PAQR5, PDE1A, PDK3, PDPK1, PDZD8, PDZK1,
PEDS1, PFKFB3, PFN3, PIGQ, PIM1, PIP5KL1, PKIB, PKNOX2, PLA2G10, PLAC8, PLAC8L1, PLB1, PLBD1, PLCZ1, PLEKHA6, PLN, PMIS2, PP2D1, PPM1A, PPM1J, PPP2R2B, PRDX4, PRKAR2A, PRKCD, PRKCQ,
PRM1, PRM3, PROX2, PRR30, PRSS37, PRSS51, PRSS55, PRSS58, PWWP2B, PXK, RAB3IL1, RANGAP1, RAPGEF5, RASSF9, RBM43, RBM4B, RCC1, RDH10, REEP6, RETREG1, RFFL, RFPL3S, RHBDD1, RNF133, RNF148,
RNF24, RNPEPL1, ROPN1, RORA, SAMD4A, SAXO1, SCAMP1, SCP2D1, SEPTIN4, SGF29, SHCBP1, SKP2, SLC16A7, SLC25A37, SLC25A41, SLC30A4, SLC36A3, SLC44A5, SLFNL1, SMCP, SMIM23, SNCAIP, SORT1, SPACA1, SPACA7,
SPAG4, SPAM1, SPATA18, SPATA19, SPATA25, SPATA3, SPATA32, SPATA9, SPATC1, SPATC1L, SPEM1, SPMIP10, SPMIP8, SPMIP9, SPPL2C, SPZ1, STAMBPL1, STARD10, SUFU, SUN5, SYCE2, TBC1D21, TEKT5, TEX13A, TEX29,
TEX35, TEX36, TEX38, TFAM, TLCD4, TMCO2, TMCO5A, TMCO5B, TMEM144, TMEM184C, TMEM205, TMEM210, TMEM239, TMEM247, TMEM270, TMEM63C, TMEM81, TMSB15A, TNFAIP2, TNP1, TNP2, TOR1AIP1, TPPP2, TRIM42, TRIM66,
TRIML1, TSKS, TSPAN6, TSSK2, TSSK3, TSSK6, TSTD2, TSTD3P, TTC7A, TUBA4A, TUBA8, TXNDC8, UBE2J1, UBL4B, UBQLN3, UBQLNL, UBR7, UNC45B, URI1, USP25, USP44, VARS1, VAV3, WBP2NL, WDR19,
WDR64, WWP2, ZC2HC1B, ZCCHC13, ZDHHC19, ZNRF4

Experiment: CREM KO MOUSE GSE29593 CREEDSID GENE 2559 DOWN
